Set: Dimethyl fumarate_LOX-IMVI
Species: Homo sapiens
Database: Harmonizome dataset Tahoe Therapeutics Tahoe 100M Perturbation Atlas
Description: Dimethyl fumarate perturbation in LOX-IMVI cell line (Tahoe Therapeutics)
Set type: drug perturbation
Association: gene-drug perturbation associations by differential expression of gene following drug perturbation
Measurement: gene expression by RNA-seq

Increased expression (100):
EFNA5 GAPDH AKAP12 GPC6 SLC8A1 RUNX1 MMP12 KIAA1549L EXT1 PBX3 TRIO NAV1 DTNA PTPRG HSPA8 FLNA NALF1 EEF2 PRKG1 ASPH MCL1 PLEKHA5 HMGA2 ADAMTS6 CD109
MYH9 DST EPB41L2 SMAD3 SAMD3 LPP SAMD4A LOC112694756 EGR1 LIMCH1 KCNMA1 SERPINE1 MACF1 SIPA1L3 LSAMP ACTG1 CD44 CALD1 PPP3CA MYO10 MSN ALCAM PABPC1 PHACTR1 APLP2
LDHA FNDC3B DYNC1H1 ERRFI1 TNNC1 ANO6 RBMS3 PRKCE CTSB COL6A2 TANC2 SRGAP1 MAML2 NTM FRMD6 VCL AGAP1 MBD5 ETS1 SMG6 ADAM19 CDH13 ACTN1 EIF4B HDAC9
ABL2 NCOR2 FN1 PPFIBP1 APBB2 NABP1 SRRM2 MARCHF4 ITPR2 KIAA1217 IMMP2L PRELID2 MAPKAP1 RNF213 SBF2 ERC1 ENO1 SLC2A1 HIPK2 JMJD1C SASH1 PTPRD CUX1 RAD51B IGF2BP2

Decreased expression (100):
FTL, PTMA, TMSB10, HSPA5, HSP90B1, NPM1, RPLP1, RPL35A, TPT1, RPS24, ERO1A, NAP1L1, EIF1, KDM3A, CALM1, RPL23, NAMPT, TAF1D, RPS23, MT2A, RPL34, RPL31, RPL12, MCTP1, RPL7,
HNRNPU, NUP58, HNRNPH1, RPL36A, RYBP, RPS13, RPS6, RPLP2, RPL32, RPS19, RPS8, MATR3, WSB1, RPS25, UGCG, RPS27A, FAM162A, GARS1, RPL38, NOP58, MAP3K2, PNRC1, SEPTIN7, SPAG9, TSC22D2,
RLF, LUC7L3, RPL6, IER3, KMT2E, EIF3E, SLC2A3, NUCKS1, YBX3, ZNF207, RSRC2, PHIP, RPL8, SF3B2, RPL19, GOLGA4, RPS16, RNF145, PTP4A2, ZC3H15, RPL5, NPR2, RBPJ, GADD45A, RIOK3,
QKI, RPS3, RPL9, FUBP1, EIF5B, CALM2, PNISR, PSMD14, HIF1A, NCKAP1, ITGB1, RAB1A, CLINT1, RBM39, STAU1, RPL36, USP3, TOMM20, CAPZA2, ATP2B1, RPS5, PTGES3, TFRC, PPP2R2A, MARCHF6
